# MAP2

Organism: Homo sapiens
Source: Harmonizome dataset LINCS L1000 CMAP CRISPR Knockout Consensus Signatures
Set type: gene perturbation
Association: gene-gene associations by differential expression of gene A following perturbation of gene B
Measurement: gene expression by L1000 assay

microtubule-associated protein 2. This gene encodes a protein that belongs to the microtubule-associated protein family. The proteins of this family are thought to be involved in microtubule assembly, which is an essential step in neurogenesis. The products of similar genes in rat and mouse are neuron-specific cytoskeletal proteins that are enriched in dentrites, implicating a role in determining and stabilizing dentritic shape during neuron development. A number of alternatively spliced variants encoding distinct isoforms have been described. [provided by RefSeq, Jan 2010] (NCBI Entrez Gene Database, 4133)

Increased expression (250):
RB1, MAP7, PROM1, CXCL8, CRYAB, CXCL1, XIC, RCBTB2, ADGRG6, LAMP5, PITX3, DKK1, PEG10, STC1, CXCL5, CXCL6, MPO, DLK1, NBPF10, KLF6, TCN1, PLK2, SNAPC1, MYB, S100A7,
MICB, PTP4A1, PCNA, TUBB2A, IKBKE, FABP7, DEFB1, MAL, HSPH1, SOSTDC1, TFPI2, RGCC, CCP110, RGS4, ZNF468, KRT14, WWTR1, CCN2, RAD23B, CD1B, CD1E, HBEGF, OXA1L, TSPYL5, ZNF281,
SGCE, NIBAN1, TNFAIP3, NOP56, LRP2, PCSK1, MMP3, RAB11FIP1, PNMA2, H2AC6, CEBPA, F3, RELN, RET, KCNJ16, CRABP1, PRNP, GULP1, IFIT1, KAZN, CXADR, BICC1, FMO1, DNAJC6, PTHLH,
NT5C2, TYMS, SOX9, SNAP25, ANKRD1, HSPA5, NFATC3, EFHD1, PODXL, POLE2, RCAN1, CA2, GRB7, ABCB1, ADO, KLHDC8A, KAT6B, SHCBP1, NEAT1, FNDC3A, MGAM, CCDC47, AHSA1, PDZK1IP1, PUDP,
ALDH3B1, NFIB, PDZK1, HNRNPA0, GLTP, GOLT1B, VNN1, FGF1, CCNA2, CHPT1, DACH1, SLC3A1, PI3, ZNF185, SLC22A4, DSTN, CITED2, IGLL1, NFKBIE, NAV2, TUFT1, TTC39A, OAT, GPM6A, BAMBI,
NFASC, SUCO, SIK1, BBOX1, SLC39A6, TRPS1, PPARGC1A, SERPINB2, DHRS2, FUS, PRG2, FXYD2, DYRK3, MAB21L2, ASCL1, PAPPA, PCDH9, CGRRF1, ACTA2, JAG1, DDAH1, PCNX4, RAN, STMN2, EEF1A2,
AZIN1, ARHGAP29, PRPF4, CD9, DPY19L2P2, PMAIP1, SLC4A1, AZU1, DSG2, LAT2, CTNND2, MEX3C, LTF, ARSJ, ATP6V0A4, TYRP1, AMMECR1, KRT23, RRP12, CSGALNACT2, PRR7, SLC31A2, KRT7, ZBTB10, NIP7,
OLR1, CXCL3, MARCHF5, VPREB1, PNMA8A, PDE4B, WIPI1, GCA, PKIA, EEF1D, HSPA1A, XPO7, MIR22HG, NAV3, HSPA4L, SPATA7, SLC25A37, SLC4A4, PABPC3, RNF167, PPP1R15A, GATA6, ELF5, SS18, HSPB1,
SLC25A13, IFRD1, ADM, PALLD, DNAJA1, NEU1, VPS35, CHGB, VCPKMT, KPNA4, ATAD2, GALC, IL33R, HCRTR1, ESM1, OXTR, FST, PSPH, TACC1, FOSL2, TESC, SLC35A3, IRX5, CLCA4, AHSP,
RFC5, AMPD3, CALCA, FASTKD5, IL13RA2, AQP3, MEF2A, SLC17A1, NDRG1, CNDP2, EXOC5, NEDD4L, HGF, ADGRL2, PKP1, OGFRL1, ZC2HC1A, MAB21L1, GTPBP4, FMO2, GALNT14, DUSP10, SGMS1, SYNJ2, E2F8

Decreased expression (247):
RPS4Y1 TLCD3A HPGD SERPINF1 EIF1AY ZNF589 CTSK CXCL13 KDM5D CXCL9 SLC16A1 NELL2 COLEC12 IDO1 TGFBI ST6GAL1 FEZ1 TPSAB1 TGM2 PRKCB MEIS2 FIS1 ASS1 HOXA10 COG7
TNNT1 RNASE1 CCL19 TIMP3 GIMAP6 MT1E HOXB2 CXCL10 CD99 HMG20B SMYD3 PTGIS SERPINB9 CTSH PLA2G2A SLAMF7 KIF2C LAPTM4B STK10 TIMP1 MAGEA3 CFH SERPING1 FXYD5 ADH1B
MAFB C1R SULT1A1 SORD DNAJA3 ASPN FGG SAMSN1 NMU JCHAIN TFPI RIPOR2 CDKN2A CP TGFB1I1 CD52 DCN CASP10 SNAI2 LDB2 PCOLCE GPX2 EIF5A FUCA1 PIR
CFD CPA3 CHP1 SELENOP AIM2 TPST2 MSRB1 P2RY14 SORBS1 ECM2 LRRC15 MCUB MDK GMPR WARS1 ID1 FBLN1 NXN NLRP2 C1QB PCK2 CBS GTF2IRD1 COL7A1 MXRA5
COL6A3 SEPTIN11 FADS1 ANKRD10 MFAP2 ADI1 NTS SAT1 SCD TYMP GATA2 CHKB ASXL2 SCNN1A MSANTD2 COMT MANSC1 FAM162A CLEC2B CD93 PRKAR2B AMH ITPR3 CST3 GPNMB
MARCKSL1 CXCL14 HLA-DPA1 CDC20 TNS3 SLC25A1 KRT18 PTTG1 RHOC ANXA10 FCER1G C1S SLC16A5 DCHS1 THAP7 ALDH3A1 GSTT2 AZGP1 PJA1 ITGB4 SERPINE2 GSTP1 LMO3 GZMB C2CD5
FXYD3 CEACAM5 HSD17B11 TBC1D8 C1QA ACOT13 EDEM1 RNASE6 AKR1C2 SPON1 ARID4B STUB1 CEACAM6 USP9Y GCHFR GPRC5A MT1G APOC1 TSC2 RNF128 GM2A COL6A1 MICAL2 RPS27L PIGG
CEL NME4 SEC24A ARPP19 NDUFC1 FKBP9 RESF1 COL6A2 NQO2 NDUFAB1 ENO2 SPEN PSIP1 MEN1 LRRC17 A2M XYLT1 HNMT PDE2A GPC4 PRKCA DNASE1L3 SDC3 CSF2RB POSTN
ANGPTL2 SFTPC AKR1C3 VWA5A C1QTNF3 COMP PPP1R16B TBC1D9B NAXD APOBEC3G RAB38 COCH ADSL HSD17B4 ACOT9 KLHL3 HCP5 LSS HOXA11 PLD3 MSRB2 COL3A1 GUSBP3 CAPG TBC1D16
PSMB9 ZNF652 TMEM158 MLPH MLF2 CDC42EP3 EMP3 ANXA4 S100A4 MBOAT2 TSKU IL15RA RRAS NDUFB11 FSCN1 XCL1 SUV39H1 KYNU TSPAN7 SINHCAF SLC15A3 GIMAP4

Link: https://ncbi.nlm.nih.gov/gene/4133
